Organism: Mus musculus
Source: Enrichr library HDSigDB Mouse 2021
Set type: gene signatures collected for Huntington's disease research
Resource: https://www.hdinhd.org/

Genes (1203):
Dot1l, Ro60, Grm5, Crtc3, Filip1, Slc38a2, Elf2, Rfx2, Lpgat1, Rab11a, Onecut2, Tmem167b, Nedd4l, Mbd6, Slitrk2, Clock, Sbf2, Syngr3, Tbcel, Kat6a, Malsu1, Adamts3, Gid4, Cyc1, Erc2,
Npas2, Disp1, Etnk1, Zc3hav1l, Arhgef12, Tmem44, Gas7, Lrba, Cyld, Kcnb1, Baz2b, Sorbs1, Clspn, Ptpn1, Gpr146, Robo2, Plec, Adgrl2, Pura, Capzb, Zwint, Acot13, Mprip, Inpp5k, Diaph1,
Ppp1r7, Rgs17, Mmp16, Fam184a, Bahcc1, Clip1, N4bp1, Foxo1, Slc72a1, Dab1, Erf, Akap5, Srgap3, Mrpl30, Fnip2, Ddit4, Bcl9l, Homer1, Adcy5, Tonsl, Cfl2, Usp31, Purb, Hif1an, Psd3,
Ola1, Smarca2, Nptx1, Selenom, Gtf2a2, Ankrd26, Chrm1, Cep85l, Ran, Akr1a1, Dennd11, Npm1, Tut4, Pcna, Peli2, Mkln1, Ppargc1a, Rbbp7, Cdkl5, Bbip1, Commd6, Ubl7, Trnp1, Ric8b, Marcks,
Slc16a2, Yod1, Arpc4, Pttg1ip, Vcan, Coch, Rnf10, Socs5, Fam135b, Wdr83os, Cdk7, Tcf12, Ypel2, Ssr3, Nin, Arhgdia, Baiap2, Shank3, Enpp4, Mdh1, Strbp, Eif3g, Ppp2r1a, Ksr2, Plk5,
Dennd4c, Afap1, Thrb, Ppm1g, Cttnbp2, Nufip2, Csrnp3, Rarb, Phf3, Sytl5, Samtor, Tet1, Stk40, Dcx, Cep295, Sntb2, Psme1, Nr1h2, Mdn1, Pou2f1, Creb1, Ino80d, Pum2, Ror1, Kcnv1,
Shisa7, Nr4a3, Jph1, Eif4a1, Sp4, Hlf, Cfdp1, Ddx39b, Prrc2c, Specc1l, Rai1, Grm3, Pias1, Brd4, Trak2, Plcl2, Rhbdl3, Kbtbd2, Lrrtm2, Srm, Ngef, Atp2b2, Tcp1, Clasp1, Wdr45,
Slc25a23, Atf7, Lats1, Fdx2, Zswim6, Banf1, Zbtb38, Flad1, Frmd6, Meg3, Map3k2, Ankrd12, Vamp2, Lsm14b, Cttnbp2nl, Taf4, Zc3h12c, Arf1, Aff4, Cnot6, Bloc1s1, Mllt3, Ybx3, Gabpb2, Baz1a,
Sorbs2, Inka2, Inhba, Peg10, Cnot6l, Ubxn2b, Norad, Actr1b, Camsap1, Ppp1r16b, Entpd1, Malat1, Gna11, Kat6b, Sec24b, Grin2b, Dynlrb1, Lrrc8b, Huwe1, Osbpl8, Bscl2, Ap4s1, Idh3b, Rev3l, Ttc39b,
Med13, Get3, Tnik, Ap3d1, Svil, Kif26b, Pou3f4, Gsk3b, Gng3, Tsc2, Trappc3, Mrtfb, Adam17, Pacrg, Ppp3ca, Strn, Ptpn12, Tet3, Sdccag8, Slc25a51, Kdm5a, Dlg1, Dennd1b, Paics, Nup50,
Pno1, Dip2b, Gcnt4, Uqcrc2, Sirt2, Nol8, Camkk2, Meis2, Stx12, Ubr3, Kalrn, Arhgap32, Sorcs1, Itch, Cnr1, Chsy3, Cnksr2, Hsbp1, Setbp1, Klhl42, Ccnd2, Zdhhc21, Fam241a, Pkp4, Fgf13,
Ccnt2, Med21, Nrip1, Zmynd11, Pde6d, Braf, Fus, Myt1l, Nefm, Kdm6b, Bcor, Katnbl1, Tob1, Cnbp, Scube3, Pptc7, Per3, Tiam2, Trpc4ap, Selenow, Enah, Adamts2, Tnks2, Tcf7, Fgd6,
Mtx2, Ndufs8, Etv5, Neto2, Rictor, Lmo7, Smg1, Rfx1, Arid4b, Carhsp1, Ago3, Pabpc1, Jarid2, Ndfip1, Ddit4l, Smc3, Pou3f1, Gria2, Paip2, Kcnj4, Zkscan8, Lin54, Tcf25, Tbc1d30, Ktn1,
Sfxn3, Htr2a, Foxp2, Ube2q1, Nabp2, Jade2, Hdac4, Dclk1, Ank2, Atl2, Rin1, Lamc1, Dgki, Calm2, Egr3, Jmjd1c, Zbtb37, Chsy1, Med13l, Togaram1, Aff1, Tpr, Eif5a, Mef2a, Syne1,
Lin28b, Rab5b, Map3k1, Slmap, Pbx1, Stox2, Hdac11, Bsn, Atg7, Mbnl2, Lingo3, Rab11b, Bmp2k, Rev1, Chic1, Prkar1b, Foxk1, Glg1, Gapdhrt2, Trerf1, Nsmf, Tcf4, Pcgf3, Mtf2, Capza2,
Fosl2, Map3k3, Cspp1, Arl8a, Tpgs1, Pdzd2, Tulp4, Foxp1, Pnrc2, Kcnh7, Gpr6, Bicral, Ube2r2, Aebp2, Mbp, Klf3, Rab3a, Fnbp1l, Tab2, Myl12b, Ccser2, Ywhag, Eef1g, Morn4, Prox1,
Rbpj, Il6st, Zbtb20, Usp14, Cdk8, Rit2, Marf1, Pwwp2a, Bcl11a, Nbdy, Fbxo32, Cdk13, Slc24a2, Stum, Magoh, Pds5b, Ppp4r3a, Rapgef1, Pde8b, Ttyh3, Plcb1, Vps13b, Cacnb2, Ddx6, Eml4,
Lrrk2, Cend1, Frmd4b, Gli2, Cd81, Ryk, Sall1, Ptcd2, Dctn5, Ptpn7, Ccdc66, Ptges3, Prpf40a, Dmkn, Mllt10, Raver2, Itga6, Ap1g1, Wasf2, Sin3a, Exph5, Taok1, Ubr4, Tmem126a, Fth1,
Ccdc88c, Zbtb7a, Dad1, Ankhd1, Aldoa, Atp8b2, Ttyh1, Rfx3, Skp2, Uck2, Zcchc14, Ppp1r1b, Fa2h, Per2, Arpp19, Ndufs7, Tmod2, Camkv, Kdm7a, Mideas, Pdpk1, Mfap3, Rpl4, H2az1, Smad3,
Bcl2, Rgs9, Chst15, Plag1, Ryr2, Cnih2, Pou2f2, Ppp2r5b, Trank1, Gprin3, Usp28, Kmt2c, Hif3a, Rhobtb2, Sec14l1, Shprh, Ibtk, Ubxn7, Rnf150, Il33, Syt2, Dach1, Chd1, Mex3b, Dusp18,
Rps6ka5, Atrn, Id3, Drd1, Cdk4, Atxn7, Fam53b, Plekhm3, Crybg3, Otub1, Hes5, Aamp, Zbtb44, Scai, Rnf169, Cacna1e, Gpd1, Vamp3, Kcnq5, Gabrb1, Helz, Tasor2, Mical3, Zbtb43, Nrp1,
Pigc, Zbtb5, Hey1, Tgds, Pkn2, Rtl8a, Ski, Dcp2, Celsr3, Nrcam, Diaph2, Wdr35, Ccng1, Eif5, Slc30a3, Rab3c, Gabarap, Phip, Ywhaq, Cox5a, Rbm3, Hook1, Vdac3, Emc4, Atp2b1,
Kdm3b, Fkbp1a, Tacc1, Nfia, Snrnp40, Ppia, Dclk3, Ash1l, Vegfb, Klf7, Crebrf, Sdcbp, Scn4b, Mcf2l, Atxn1l, Abl2, Cacng4, Tns1, Dlgap2, Cracdl, Rpph1, Onecut1, Cacybp, Ncoa3, Ago1,
Fndc3b, Gli3, Mnt, Ubr5, Tsnax, Alkbh6, Angel2, Mier3, Gdi1, Prkce, Rsf1, Dnm3, Mapre1, Lrp6, Nlgn1, Kctd1, Btbd2, Egr2, Usp42, Stard5, Sptbn1, Tenm3, Aurkaip1, Prdx1, Tnrc6a,
Gpm6b, Sdr39u1, Prkaa2, Nfat5, Ncor1, Rapgef2, Klhl34, Zfhx2, Akap6, Fut9, Iqgap2, Ano3, Sptan1, Vldlr, Tead1, Rarg, Gpr88, Trip11, Dicer1, Nhsl2, Dnpep, Gpr63, Ubxn6, Secisbp2l, Ryr3,
Rasgef1a, Tef, Arl5b, Tspoap1, S100pbp, Socs7, Atf6, Ccnj, Csnk1g1, Btbd7, Kdm6a, Zbtb18, Elovl2, Foxn2, Ttll4, Rnf111, Szrd1, Zfp36l2, Stard13, Usp2, P4ha1, Hrk, Ago2, Tecr, Trio,
Ptbp3, Cox8a, Ccdc88a, Nup98, Asb8, Ncor2, Mycbp2, Prr12, Xkr6, Prkcb, Ptprd, Tmem245, Sorl1, Celf2, Cdk16, Pdhb, Nr3c1, Lrrtm1, Mtmr12, Sox6, Map2k1, Kcnj2, Map6d1, Spry2, Ewsr1,
Cdh11, Zfp957, Unc79, Tmem121b, Sh3glb1, Lzts3, Sh3rf2, Smg7, Ntrk2, Anks1b, Stk25, Ccnyl1, Atad2b, Trib3, Mn1, Vbp1, Wbp1l, Ark2c, Slc25a3, Slc6a1, Dock3, Ankrd63, Slc4a4, Ipo13, Nt5m,
Pik3r1, Uba1, Proser1, Setd2, Nipbl, Kbtbd8, Tfdp2, Scn8a, Inf2, Capns1, Pkd1, Tdrp, Tnnt2, Mrpl4, Kmt2d, Klf13, Mast3, Epc1, Ncoa2, Desi2, Sncaip, Arrdc3, Nr6a1, Chd9, Uqcrc1,
Znrf3, Qser1, Plekha6, Fcho2, Upf2, Mapk1ip1l, Rbm27, Zdhhc17, Desi1, Elmo1, Ranbp1, Plk2, Fhl1, Plekha5, Papola, Kdm3a, Ptpn4, Smim8, Bri3bp, Gxylt1, Abcc1, Wwc1, Il1rap, Dnal1, Pfn1,
Cep350, Nup153, Camk4, G2e3, Dcp1a, Elapor1, Sbno1, Ppp1r9a, Cops7a, Rgs4, Socs6, Krt9, Slk, Sptbn2, Spred1, Sema6d, Hecw2, Tmsb10, Rab3d, Pank3, Prkd1, Xrn1, Arid1a, Uhmk1, Slc25a4,
Cpeb4, Ppp1r3d, Arid3b, Plp1, Hivep3, Grin2a, Fermt2, Cdr1, Ndn, Ulk2, Gse1, Eif4a2, Mxi1, Arid2, Pik3c2b, Rab6a, Slc1a2, Apc, Epha4, Garem1, Cmtm6, Tnrc6c, Nav2, C1qbp, Dtx3,
Sik3, Cacna2d1, Golgb1, Sos1, Nras, Fem1b, Ppp2cb, Otud4, Rgs8, Crebbp, Gde1, Ubqln1, Prdx2, Marchf6, Mpped1, Brwd3, Tppp3, Mtcl1, Peak1, Hivep2, Sra1, Arc, Ankrd17, Ptch1, Arhgap21,
mt-Nd5, Trps1, Fat3, Hook3, Tjp1, Nfatc3, Atxn1, Pkm, Tmod1, Arg2, Opa1, Adgrl3, Penk, Pus10, Trim9, Snapc2, Ddx3x, Atl3, Prkx, Ndufb10, Traf6, Spop, Ctdsp2, Chd7, Limch1,
Gsk3a, Necab1, Atf7ip, Ndrg3, Ranbp2, Sdha, Rasal2, Spata2l, Kcna4, Scrt2, Ldha, Asxl2, Klc2, Kcnip2, Ythdf3, Celf1, Chd2, Sesn3, Bach2, Traf3, Hipk3, Sacs, Chrna4, Chtop, Ky,
Kcnh1, Bcl11b, Sh3bp1, Tapt1, Setd1b, Igsf9b, Med30, Utrn, Ank3, Celf5, Eef2, Tanc2, Nsd1, Hip1, Gdi2, Trappc1, Tshz1, Csmd1, Ankrd28, Slc22a23, Arid1b, Ryr1, Syt6, Oxsr1, Usf3,
Eef2kmt, Usp53, Sp1, Bdp1, Psmb5, Ahi1, Gucy1a2, Pard3, Nrxn3, Tubb2a, Kmt5b, Cep162, Fam184b, Fam76b, Wdr7, Itsn2, B3galt1, Lcor, Zc3h13, Zeb2, Mff, Egr1, Mtf1, Dnmt3a, Ankrd33b,
Galnt7, Cep290, Ralgds, Skil, Erbin, Cbx5, Nr4a1, Crym, Nfic, Mib1, Psmb6, Acvr1c, Ncoa1, Dnajb14, Ptov1, Zscan22, Rnf144a, Tmem178b, Akap9, Pde7b, Unc13c, Lamtor5, Pclo, Rora, Wipf3,
Cacnb4, Mbnl1, Dyrk2, Cript, Slf2, Unc5c, Zfhx3, Setd7, Hp1bp3, Synpo2, Smug1, Foxk2, Stc1, Tunar, Pik3c2a, Rfx7, Gatm, Mtmr10, Napa, Ramp1, Ric1, Azi2, Pcf11, Mga, Prelid1,
Meis3, Hap1, Tlk1, Adam12, Bcr, Xpr1, Kcnj10, Tnr, Jade1, Mlf2, Sestd1, Cdk19, Mat2a, Eml5, Rgs7bp, Yeats2, Dock4, Ncoa6, Ahctf1, Kcna1, Cyb5a, Cadm2, Auts2, Golph3, Ctdspl,
Kif27, Epha7, Ergic3, Maml1, Hnrnpab, Cnot7, Ppargc1b, Macf1, Slc7a11, Lnpep, Flnb, Klhl2, Kcnip3, Elk4, Trim25, Ezh2, Klf9, Sh3pxd2a, Dstn, Scmh1, Dus3l, Jcad, Zfp36, Nudt3, Cmya5,
Kbtbd11, Specc1, Rc3h2, Sod1, Prpf8, Ddn, Rcor1, Dmd, Htr1b, Tet2, Hipk1, Cx3cl1, Uqcr10, Pxdn, Prr14l, Foxo3, Ube2b, Phldb2, Ccng2, Kank1, Rexo2, Dgkh, Snx12, Dusp11, Taf9b,
Peg3, Dmwd, Lzts1, Arfip2, Vegfa, Dusp14, Hpca, Mlip, Zswim5, Sipa1l1, Rmnd5a, Rasgrp1, Reep3, Spata13, Eif4h, Dop1b, Khdc4, Prkaca, Rnf220, Pde4dip, Hic2, Actn2, Flrt2, Fam78a, Garre1,
Mbd5, Zbtb34, Sirt3, Smad5, Fkbp3, Rc3h1, Kmt2e, Ccdc92, Phf12, Lrrc7, Nisch, Gdap2, Slc24a4, Mapk3, B2m, Ttc7b, Klhdc2, Itpr1, Gng5, Pik3ca, Ubn2, Sptb, Phc3, Rab12, Grm4,
Adora2a, Ndrg4, Rbbp6, Lztr1, Zc3h12b, Rreb1, Csmd3, Stk38, Slc25a37, Mapk6, Ndufs4, Tenm4, Sel1l, Sox8, Hipk2, Lrp1b, Nav3, Adam22, Ppp2r2b, Thsd7a, Arpp21, Srgap1, Mxd1, Rnf19a, Ccnt1,
Lyst, Sgk3, Fnip1, Fryl, Tmem53, Arid5b, Ylpm1, Ankrd11, Vdac1, Zmiz1, Synpo, Fam8a1, Lix1, Oaz1, Edf1, Cops6, Spen, Ctxn1, Plagl2, Mapre3, Pnkd, Zbtb10, Atp6v1g2, Coq5, Kmt2a,
Ndufb8, Srgap2, Pdzd11, Smarcc1, Pcsk1n, Lsm1, Mphosph9, Cfl1, Itpka, Nktr, Rtn4rl1, Fkbp8, Luzp1, Rpl18a, Snap47, Higd2a, Afdn, Tnrc6b, Nav1, Pde10a, Eid1, Mospd3, Psmb2, Zbtb41, Zfhx4,
Pigm, Smap2, Ep300, Serinc5, Trim32, Pum1, Rab5c, Pag1, Tnrc18, Atp6v0d1, Rab2a, Fbrs, Dnaaf19, Tent2, Acap2, Syncrip, Ahnak, Hipk4, Wnt7a, Spire1, Phldb1, Tle5, Zhx3, Cecr2, Klhl24,
Ube2d3, Snrpn, Tbc1d14

Gene list: Genes Changed In Striatal Cholinergic Interneurons Of HdhQ170 Vs HdhQ20 PMID32681824
Study: PMID:32681824
